# BC-88-KT45_0.01uM

Organism: Homo sapiens
Source: Harmonizome dataset NIBR DRUG-seq U2OS MoA Box Gene Expression Profiles
Set type: drug perturbation
Association: gene-drug perturbation associations by differential expression of gene following drug perturbation
Measurement: gene expression by RNA-seq

Dose=0.01uM, Agk-2, SIRT2;SIRT inhibitor NAD dependent targeting SIRT2 (Novartis, 2130404)

Increased expression (20):
MT1E, RPS14, HSPA8, RPS27, RPLP1, RPL38, UBC, RPS3, FAU, MYL12B, RPS19, RPL37A, UQCR10, TALDO1, ANXA2, UQCR11, RPLP2, MZT2B, ROMO1, MT2A

Decreased expression (8):
MYL6, ZNF740, MAGED1, PPDPF, MKS1, RPL11, SENP1, MCM3

Link: https://pubchem.ncbi.nlm.nih.gov/compound/2130404
